Organism: Homo sapiens
Source: Enrichr library LINCS L1000 Chem Pert
Set type: genes differentially expressed after treatment with a drug or compound
Resource: https://clue.io/

Up-regulated or higher (73):
- PLD3 (phospholipase D family member 3)
- SNCA (synuclein alpha)
- SDC4 (syndecan 4)
- IFI6 (interferon alpha inducible protein 6)
- UPK1A (uroplakin 1A)
- DNAJC12 (DnaJ heat shock protein family (Hsp40) member C12)
- PDGFD (platelet derived growth factor D)
- CYP4B1 (cytochrome P450 family 4 subfamily B member 1)
- APOD (apolipoprotein D)
- MEF2C (myocyte enhancer factor 2C)
- TSC22D3 (TSC22 domain family member 3)
- BEX1 (brain expressed X-linked 1)
- AGR2 (anterior gradient 2, protein disulphide isomerase family member)
- H2AC6 (H2A clustered histone 6)
- FZD7 (frizzled class receptor 7)
- CYBA (cytochrome b-245 alpha chain)
- COL4A5 (collagen type IV alpha 5 chain)
- RPS4Y1 (ribosomal protein S4 Y-linked 1)
- NFE2L1 (NFE2 like bZIP transcription factor 1)
- ASMTL (acetylserotonin O-methyltransferase like)
- MX1 (MX dynamin like GTPase 1)
- SATB1 (SATB homeobox 1)
- SNHG32 (small nucleolar RNA host gene 32)
- SELENOW (selenoprotein W)
- BACH2 (BACH transcriptional regulator 2)
- KLHL24 (kelch like family member 24)
- NID2 (nidogen 2)
- LTBP3 (latent transforming growth factor beta binding protein 3)
- IRF9 (interferon regulatory factor 9)
- LAMP5 (lysosome associated membrane protein 5)
- CRIP1 (cysteine rich protein 1)
- SNX11 (sorting nexin 11)
- SMAD3 (SMAD family member 3)
- GRN (granulin precursor)
- SCNN1A (sodium channel epithelial 1 subunit alpha)
- SEL1L3 (SEL1L family member 3)
- EGR1 (early growth response 1)
- SH3TC1 (SH3 domain and tetratricopeptide repeats 1)
- MAGED2 (MAGE family member D2)
- P4HA2 (prolyl 4-hydroxylase subunit alpha 2)
- TSPAN4 (tetraspanin 4)
- HEBP1 (heme binding protein 1)
- IFIT1 (interferon induced protein with tetratricopeptide repeats 1)
- MAGED1 (MAGE family member D1)
- LGALS3BP (galectin 3 binding protein)
- CD9 (CD9 molecule)
- SP110 (SP110 nuclear body protein)
- RELB (RELB proto-oncogene, NF-kB subunit)
- PSD3 (pleckstrin and Sec7 domain containing 3)
- TCEAL2 (transcription elongation factor A like 2)
- SCG5 (secretogranin V)
- CD55 (CD55 molecule (Cromer blood group))
- FOXO1 (forkhead box O1)
- PBXIP1 (PBX homeobox interacting protein 1)
- HERC6 (HECT and RLD domain containing E3 ubiquitin protein ligase family member 6)
- ADIRF (adipogenesis regulatory factor)
- UBR7 (ubiquitin protein ligase E3 component n-recognin 7)
- PAK1 (p21 (RAC1) activated kinase 1)
- ISG15 (ISG15 ubiquitin like modifier)
- UGDH (UDP-glucose 6-dehydrogenase)
- SLC2A10 (solute carrier family 2 member 10)
- ABCC5 (ATP binding cassette subfamily C member 5)
- VDAC1 (voltage dependent anion channel 1)
- MLPH (melanophilin)
- H2BC5 (H2B clustered histone 5)
- CYP1B1 (cytochrome P450 family 1 subfamily B member 1)
- EPS8 (EGFR pathway substrate 8, signaling adaptor)
- COL11A1 (collagen type XI alpha 1 chain)
- BID (BH3 interacting domain death agonist)
- PCP4 (Purkinje cell protein 4)
- SLC38A1 (solute carrier family 38 member 1)
- SYT1 (synaptotagmin 1)
- TNFAIP2 (TNF alpha induced protein 2)

Down-regulated or lower (76):
ACAT2, ACE2, AK4, APOB, ATF3, B4GALT5, C1QBP, CCL19, CDC25A, CHN1, CKS1B, CXCL1, CXCL14, CXCL9, DNASE1L3, DPT, ELP1, FABP4, FABP5, G0S2, GALNT3, GBP1, GZMA, HLA-DQA1, HLA-DQB1,
HMGCS1, HNRNPAB, IARS2, IDO1, IFRD2, IGFBP3, ITGA6, ITM2A, KCTD12, KMO, KRT6B, LCN2, LIMCH1, LTF, LUM, LYZ, MECOM, MGLL, MMP12, MMP9, NES, NHERF1, PCK1, PDGFRA, PDXK,
PITX1, PLA2G2A, PSMD10, PSMD12, PSPH, RARRES2, RBP4, RGS1, RRM2, RRP1B, S100A7, S100A8, S100A9, SCD, SELL, SERPINB1, SOX9, SPON1, SRSF7, STK10, SUV39H1, TARBP1, TFRC, TLR4, TNC,
TXN

Gene list: LJP005 HCC515 24H-GDC-0980-0.37
